Gene list: dengue hemorrhagic fever DOID-12206 human GSE51808 sample 557
Species: Homo sapiens
Database: Enrichr library Disease Perturbations from GEO
Study: GSE51808
Set type: genes differentially expressed in disease samples or models against controls
Resource: http://www.ncbi.nlm.nih.gov/geo/

Up-regulated or higher (374):
RPS4Y1 NME1 SIL1 MANEA SEPTIN4 DCPS MX1 FBXO6 CDK1 VAMP5 MELK RIN2 IFI44L POLQ IFI6 CXCL10 SEC24A MT1F SCARB2 MOV10 MT1E SELENOS MCM4 LAG3 HJURP
RBBP8 BAMBI EGR3 SELENOI KLHDC7B PCNA GGH CDC6 KPTN MND1 CMPK2 C5 GPRC5D IGHA2 GINS1 KIF11 IGLV3-16 UBE2C SPATS2 CENPW DTL PNPT1 IGHG4 OASL ANLN
LOC100293440 LTF CLIC4 APOL3 PIM2 MYOF IGKC LOC100291190 MYDGF CEACAM1 DNASE2 ELL2 FABP5 CHEK1 LGMN STAP1 TMT1B PGAP1 ORC1 ACOX2 IGLV1-44 CCL8 FGF13 LY6E APOL1
PRDX4 GBP1P1 ZWILCH PRC1 RSAD2 H4C15 IGKV1D-13 SPC25 TMEM255A MASTL PALD1 BAK1 EAF2 FAM20A CENPE CES1 JUP TXNDC11 PSAT1 CDC45 TIMM10 CKS1B TRIP13 E2F8 CCL2
ID1 GCH1 HESX1 IGHG1 TPX2 ZBP1 PALM2AKAP2 LHFPL2 UCHL1 SERPING1 C3AR1 CD274 UAP1 LOC652494 DEFB1 HNRNPLL ASPRV1 IGHV3-23 LOC730101 HSP90B1 KIF18B NEXN SPAG5 IGLV2-23 PHACTR2
ESPL1 MKI67 ALG14 FANCI HES4 FCGR1CP RTP4 STIL HSPA13 ISG20 MYBL2 FOXM1 DHX58 LOC100287723 NDC80 C1QA RRM2 KIF14 FEN1 INAVA C1QB IGLL3P SAMD9L USP9Y HINT3
BRCA2 RGS1 GBP5 USP18 LOC100289092 CCNA2 PDIA5 CDCA5 SHCBP1 RUMY3 IDO1 DEPDC1B APOL6 CDCA3 UHRF1 MARCO MT1HL1 TOP2A PTX3 BST2 TXLNGY CYP51A1 NET1 ISG15 CKAP2L
PHGDH OAS2 LOC100132910 IRF7 IFI44 SIGLEC1 JAK2 CENPA EZH2 SKA3 SDC1 TTK GBP1 IGKV3D-15 SLAMF7 RMI2 TROAP DNAAF1 MYL6B CDKN3 PTTG3P SLC16A14 TXNDC5 RNASE1 CBR1
TCN2 LOC100289612 BIRC5 LOC100290146 LOC100130100 DUSP5 CNP C1QC ARL5B ARHGAP42 GBP3 IGLJ3 UBQLNL CDC20 BUB1B IGKV3-20 MS4A4A NRN1 IGL MTHFD2 IGHD RGL1 SACK1D CDCA8 MANF
CASP7 CENPU PTTG1 SDF2L1 IFIH1 FAP MCM2 NCAPH IFI35 LINC01093 NCAPG FCGR1BP ETV7 IGLV6-57 GBP6 LINC00467 DLGAP5 XRN1 LOC100290557 DZIP1L LGALS3BP EIF1AY ZNF684 IFI27 KDM5D
TNNT1 SEC11C CYAT1 IFIT3 CCRL2 KIF20A VRK2 SPATS2L CDCA2 LAMC1 MT2A MCM10 IGF1 IGLV4-60 PARP11 MZB1 LOC729810 GMNN IFI27L1 PDIA6 TMEM45A XAF1 EXO1 ITM2C TCF19
SEC61A1 FBXO5 TFEC IGK GAS6 CAV1 IL6 LAP3 CCNB1 LAMP3 CDT1 SPC24 AIM2 GALM SERPINB9P1 CCNA1 GLDC BATF2 PDIA4 KIF15 IGHG2 UCK2 MILR1 OTOF APOBEC3B
SP140 OAS3 NUF2 KIF2C SCO2 MPO CXCL11 HMMR HMGB3 IL15RA CREM TLR7 MT1X NUSAP1 PBK OAS1 G0S2 HBE1 UBE2T CENPM L1TD1 LOC100290375 IGKV4-1 PCLAF POLE2
USP30-AS1 ANKRD22 KCTD14 IDH2 TGM1 OIP5 LOC100290320 TK1 UBE2S KIF4A TIPIN HERC5 CD38 RAB13 LOC100292999 MTFR2 MAD2L1 HSPB9 TYMS C2 DHCR24 TNFRSF17 IGHV4-31 PKHD1L1 SKA1
GBP4 TUBG1 CTSL EPSTI1 MMP8 CCR10 UBE2J1 IGLV7-43 ACP2 IGHM DDX60 FAM225A WARS1 KIAA1958 DEPDC1 GPR84 AURKB ZWINT H2BC17 CEP55 RAD51AP1 COXFA4L3 ATOX1 ASPM

Down-regulated or lower (225):
MBNL3, PRSS33, CA4, SGK1, HBBP1, ADGRE3, PBX1, SIGLEC12, SULF2, CCR3, TNFRSF10C, CCNJL, CNTNAP3B, FLJ12120, IKBIP, INKA2, TRA, SLC25A39, HSDL2, SLC6A8, LINC00494, MLH3, PTAFR, LOC254896, C19orf33,
HAGH, HBZ, MS4A3, GRAMD1C, RBPMS2, LOC100996286, CNTNAP3, LOC643072, ZSCAN26, BLVRB, KLHL2, BRICD5, AMIGO1, FOXO3, SIRPB2, LOC439911, LOC285628, A2M-AS1, TMCC1, CXCL1, KISS1R, GUCD1, FRG1BP, HTATSF1P2, RPGRIP1,
GGTA1P, TAFA1, TSPAN2, DMTN, LRRN3, TMLHE-AS1, DCAF12, LEF1-AS1, ALPL, MAP2K3, R3HDM4, S100P, SNCA, LOC646470, F2RL1, THBD, MIR181A2HG, EPB42, AOC3, PI3, KLRB1, NHSL2, NFXL1, LOC283588, ST6GALNAC2,
IMPA2, PPM1F, ZCCHC18, DSC2, DGAT2, SDC2, CD93, GLUL, NELL2, ISL2, ZNF30, TSPAN5, MIMS2, OLIG1, SORL1, XCL2, UTS2, FBLN5, SLC14A1, JAZF1, PTGS2, ARHGEF40, MICAL2, HLA-DPB2, ARHGAP9,
ITLN1, CASS4, VIPR1, LINC01088, SIGLEC17P, KATNBL1, PINK1, TCP11L2, ELAPOR1, NT5E, MXI1, LOC101928893, MBOAT2, HLA-DRB4, CHRM3-AS2, SMIM24, JAML, FRAT1, CHI3L1, SLC4A1, CMTM2, TMEM45B, KIT, KRT23, RASSF2,
MKRN1, CXCL6, ZNF439, CD302, IRS2, HNRNPU, LRRC75A, ADRB2, XIST, TEKT4P2, CCN3, CBX7, HVCN1, RSRP1, ALDH5A1, RPGR, FKBP1B, NCOA4, IL13RA1, ODAD4, CD1C, DNAAF11, SLC45A4, SLC25A37, LINC00926,
LOC200772, HBD, ADIPOR1, PLAAT1, IL1RAP, RNF141, CD160, OR2W3, NIBAN1, DSC1, DPEP3, RNF10, AMPD2, FOLR3, BEND2, MAST3, MAP7, DPEP2, NOG, KBTBD7, MAP3K7CL, SLC46A2, STRADB, PYGL, TPST1,
P2RY13, RTN1, YPEL3, KLRC4, SESN3, LOC100286909, UBBP2, WLS, CAMK2G, CLEC12B, NECAB2, ST20, CAMK1D, PTP4A3, STXBP5, HEY1, LOXL1-AS1, TM6SF1, TMOD1, IGF1R, GPR34, TIGD3, TTC9, ID3, AOC2,
SELENBP1, MME, GPR146, SLPI, ASCC2, ARRDC4, PDZK1IP1, CYBRD1, AGAP7P, CPPED1, GLIPR1, ATG16L2, CACNA2D3, ZFP3, KRT1, FLVCR1, RUBCNL, RFLNB, LMTK1, RUNDC3A, BBS10, FRAT2, LOC729083, MS4A1, MGAM
